Gene list: SB-277011A-DIHYDROCHLORIDE
Species: Homo sapiens
Database: Enrichr library LINCS L1000 Chem Pert Consensus Sigs
Set type: genes differentially expressed after treatment with a drug or compound
Resource: https://maayanlab.cloud/sigcom-lincs/#/Download

Up-regulated or higher (248):
ABLIM1 ACAT2 ACLY ACP6 ACSBG1 ADO AK4 AKR1B10 ALB ALCAM ALDH2 ALDH3A1 ALDOB AMD1 ANGPT1 ANXA1 ANXA2 AQP3 AQP4 AREG ARHGAP29 ARPP19 ASNSD1 AZIN1 B3GNT2
B4GALT4 BAG2 BMP7 CA12 CA2 CADM1 CALB1 CALCRL CALML3 CALML5 CAPN2 CAV1 CAV2 CCL22 CCNA1 CD1B CD1E CD58 CD59 CHI3L1 CHI3L2 CHP1 CLCA2 CLDN18 CLDND1
CLEC2B CLIC5 CNIH3 CNN3 COL11A1 COPS2 COQ8A CORO1C CRYBG1 CST3 CST6 CSTB CTSB CTSH CXCL14 CXCL3 CXCL5 DBI DCBLD2 DCXR DDX10 DHCR24 DHCR7 DKK1 DKK4
DLX5 DPEP1 DPYSL3 DSG1 DSG3 ECHDC3 EDN3 ELL2 EMX2 EPAS1 ERG28 ETNPPL EXOC5 EXOSC4 F13A1 F2RL1 FABP5 FABP7 FASN FASTKD5 FBXO11 FDPS FHIT FNDC3B FST
FXYD3 FZD6 GALNT3 GBE1 GLUL GNG4 GPR87 GPX3 GSN HACD1 HAL HEXA HEXB HMGCS1 HS3ST1 IDH2 IDI1 IFRD2 IL13RA2 IL1RN IL6ST INHBB IPO13 IPO7 ISOC1
ITGA6 ITGB1BP1 JAG1 KCNJ16 KRT23 KRT6A KRT6B LAMC2 LBP LEPROT LMO3 LMO4 LRP10 LTF LY6D MCUB ME2 MFAP2 MICAL2 MICALL1 MME MMP12 MNAT1 MPO MRPL33
MSMO1 MTCL1 MYBPC1 MYH10 MYH2 MYL2 MYO1B NDP NDRG2 NDUFB1 NEDD4 NMB NPY NRGN NT5E NTS NUDT4 ORM1 PAH PAK1 PALLD PDGFC PDP1 PDZK1IP1 PGC
PHKG2 PI3 PKIA PLAU PLK2 PLOD2 PLP1 PNPLA3 PPBP PRKD3 PRNP PTHLH PTPRZ1 RBMS1 RBP1 RCN2 RDH11 RDX RGCC RGS20 RHCG RHOB RPL14 RRAGD RRS1
S100A10 S100A2 S100A6 S100A7 S100A8 S100A9 S100P SCD SDC1 SDC2 SELENOW SERPINA3 SERPINB3 SERPINB7 SFRP1 SHCBP1 SLC16A1 SLC17A3 SLC25A14 SLC47A1 SLC6A14 SLN SPP1 SPRR1A SPRR1B
SPRR2B SPRR3 STAT3 STEAP1 STOM SULT1C2 TACSTD2 TESC TF TFDP1 TFRC TGFBR2 THBD TM7SF2 TNFSF10 TPD52L1 TRAM1 TST TYRP1 WIF1 ZBTB18 ZDHHC6 ZFP36L2

Down-regulated or lower (248):
MCTP2, STIMATE, AXL, DCLK1, VCAM1, ARHGEF2, MYLK, KCNE4, CLDN4, PLAC8, HCLS1, SASH1, NR4A1, TRIB3, DNAJC12, RBM3, ADAMDEC1, STK10, FCGBP, KRT18, PMM2, ALOX5AP, FKBP9, SLC35A2, ZEB2,
ABL1, RGS16, RAB8A, PTPRC, APOD, GPR183, KRT14, EPCAM, TBCD, DAAM2, CHMP7, TULP3, ZNF160, HLA-DPA1, PTGER4, FOXF2, CCL19, TBC1D8, MGLL, RASIP1, NAV3, IL6, MBP, CNOT4, DEGS1,
COL9A3, ARHGEF7, ITM2C, LUM, ADAMTS1, ALAS1, CYFIP2, EPHA3, CD14, DUSP2, ASS1, C7, MS4A6A, HLA-DPB1, PLPP1, ZNF331, PARP12, EXT1, KCNK3, CEACAM7, CYTIP, FTH1, CLDN7, C5AR1, JCHAIN,
CCN3, SLC16A6, NR2F1, AUTS2, MVB12B, AKR7A2, SYNM, FOXA1, SELENOP, SYBU, PLXDC1, ANKRD10, OLFML1, MATN2, PLAGL1, SOWAHC, SLC38A1, JMJD6, DCN, SSX1, CPT1A, TGFB3, TRIM36, ASNS, CPS1,
INTS8, ITGA8, SHTN1, PEG3, COL3A1, MAMLD1, COL14A1, KRT17, HOXC10, BTBD3, KLHDC10, ATF3, RUNX1T1, ADGRA2, CD3D, OLR1, TMPRSS3, SELENBP1, CFD, NR4A2, MFAP4, SPRED2, PLEKHM1, GOLGA8H, SRGN,
UBB, CXCL9, CSRP1, OLFM1, TIMM17B, NPC1, TRIM14, PDGFRA, RCAN2, ATP2A3, COL6A1, LEPROTL1, IFRD1, PTPRN2, COL6A3, SERPINB9, SLIT2, PTGIS, LIMCH1, LAMA4, CLDN3, ITM2A, TSPAN12, NKX3-1, WFDC1,
IKZF1, GZMK, HLA-DQA1, CXCL11, ZNF91, FAM114A1, CHN2, KHDRBS3, CXCL10, ACTG2, FNBP1, TENT4A, FAM13A, MAGEA6, CRISPLD2, NVL, PIP, ITK, MAGEA3, TOX3, PBX3, TSC22D1, EPB41L3, DROSHA, CAMKK2,
NES, CD93, BRD8, C1QA, SEMA5A, FOXF1, NLRP2, RUNX3, SCG5, PRKCZ, TLR4, MAGEA12, MLLT11, COL1A2, BTN3A3, CCP110, SORL1, MYCL, KLRK1, HDAC1, YY1AP1, NBEA, NID2, AKAP8L, TGFBR3,
PDE1A, HOXC4, COL16A1, TMEM176B, CD8A, GNMT, CCL4, SRD5A1, DMXL2, ZKSCAN1, MAGEA1, PPFIBP2, STAP2, CTH, ADIRF, SAMSN1, OLFM4, ETFB, TENM1, ICAM3, PLAT, SPARCL1, LDOC1, ADGRF5, FUT1,
PMP22, IGF1, KCTD12, CDH1, PYCR1, GNG11, BLNK, GIMAP4, CGA, EHD3, SH2B3, TMEM176A, REPIN1, PIEZO2, C3AR1, CHAC1, ITGBL1, C1QB, CXCL13, DDIT4, CCL5, WWP2, ADARB1
